Gene list: CPC020 PC3 24H-rythmol-10.0
Species: Homo sapiens
Database: Enrichr library LINCS L1000 Chem Pert
Set type: genes differentially expressed after treatment with a drug or compound
Resource: https://clue.io/

Up-regulated or higher (2):
BNC2, NYX

Down-regulated or lower (11):
- ARHGEF18 (Rho/Rac guanine nucleotide exchange factor 18)
- CFLAR (CASP8 and FADD like apoptosis regulator)
- COPS7B (COP9 signalosome subunit 7B)
- DAPK2 (death associated protein kinase 2)
- EYA2 (EYA transcriptional coactivator and phosphatase 2)
- LHCGR (luteinizing hormone/choriogonadotropin receptor)
- NSUN6 (NOP2/Sun RNA methyltransferase 6)
- PEX11A (peroxisomal biogenesis factor 11 alpha)
- TAX1BP1 (Tax1 binding protein 1)
- TICAM1 (TIR domain containing adaptor molecule 1)
- YME1L1 (YME1 like 1 ATPase)
